Organism: Homo sapiens
Source: Harmonizome dataset LINCS L1000 CMAP CRISPR Knockout Consensus Signatures
Set type: gene perturbation
Association: gene-gene associations by differential expression of gene A following perturbation of gene B
Measurement: gene expression by L1000 assay

Increased expression (249):
DEFB1, ATF3, CXCL1, MGLL, TUBB2A, CHP1, CRYAB, TFPI2, INAVA, LCN2, ZNF91, S100P, BLTP2, LIMK2, PCNA, AHNAK2, F2RL1, TPPP3, ALDH1A1, RARRES1, GPNMB, TUBA1A, SIK1, KLK5, CRISP3,
MSMB, CCN2, CALML5, BTG1, SEMA3B, RRAD, PROM1, FLRT3, VNN1, PDZK1IP1, HSPA6, G0S2, TUBA4A, TMPRSS4, KRT14, MMP10, TSPAN8, CDR2L, MYRF, HSPA2, HBEGF, NPEPL1, MCOLN1, CCL20, BEX4,
C14orf132, RTN2, EXT1, HOXB6, REG1A, TLCD3A, DCN, SERPINB2, NPR1, L1CAM, KLK11, CD74, DEGS1, NCF2, MCAM, GPX3, CYP26B1, C5AR1, S100A9, COL7A1, IVNS1ABP, ATP6V0D1, HLA-DRB1, OSR2, PRUNE2,
BIRC3, TACC2, LIF, MUC13, HLA-DRA, CXCL5, FGFR1, KLK8, GPR137B, ITIH5, FXYD2, CXCL8, JUP, MMP1, TAX1BP3, H1-2, TBC1D8, MUC4, TCN1, MEOX1, GDF15, FOXC1, CHAC1, ACP5, TPM4,
LAMB1, ARPP19, FABP4, NXN, YBX3, MGAM, KLHL24, KLF4, KRT81, ACKR3, CLIP2, VASP, MAGEA3, TCIM, GALC, EPS8L1, PTP4A1, KHDRBS3, CXCL6, LMCD1, S100A14, AMOTL2, AMPD3, APOD, FOSL2,
NVL, TSPYL5, PLAT, KLF5, MX1, ZNF185, GRB14, CAV2, FRMD4B, LYPD3, NFKBIE, RNF167, FCGR2B, MAF, HOXB2, AKAP12, FSCN1, GCNT3, FERMT2, ARMCX1, CLCA2, TMC5, SCG5, QPCT, SOSTDC1,
SMTN, TRIM29, PLXNB2, BCL2A1, TUFT1, FHL1, IL1B, COL6A2, WSB1, CYTIP, NFATC3, EGR3, INHBA, PXDC1, EGFL6, EEF1A2, LTF, RCAN2, PERP, ZNF410, DOCK4, PCGF2, DIP2C, SOWAHC, UCP2,
AKAP9, ZDHHC11, PPP1R15A, VPS72, POLDIP2, BRD4, BBC3, TNFSF9, GSK3B, RETREG1, ZMAT3, WLS, IER5, POLR2D, HMOX1, WIPI1, PTPRK, PDZD2, KDM5A, MAGEA12, PDZRN3, RRAGD, HSPB1, IL1R1, FBXW7,
NR4A1, GADD45A, TBC1D16, ELAVL3, CFB, PPP1R13B, EFNA1, CA2, GABARAPL1, NR4A2, ATF4, CD163, UBE2Q1, SGCE, ARG1, COX7A1, BCL3, EHF, NNMT, CYFIP2, MUC16, KLK10, GULP1, SLPI, DDX11,
LGALS4, DAXX, MYO5A, RNASE1, RIPK4, STUB1, ANXA4, TRIB3, ZEB1, GRB7, EML1, CDKN1A, AP1S1, CD40, TSPAN15, NEAT1, TNFAIP3, COL6A1, BICC1, PFKM, PFKFB3, SLC3A1, VNN2, CRELD2

Decreased expression (250):
IKBKE SIRT3 LMO3 TMT1A SORD FBP1 SORL1 EPCAM LSM5 DCPH1 DIPK1A AKAP7 DNAJA3 ZNF589 RB1 GNAQ DKK1 PTTG1 CD3E ACSL5 HSD17B6 KANK1 TG APOC2 BCL11A
MYBL1 TFF3 PHACTR2 APLP2 PRF1 MYH11 RGS4 APOC1 LRP4 CD2 ABHD4 ITM2A CEBPA G3BP1 TMEM158 LEF1 TSHR CDH3 SYT1 KIF20A ASCL1 NDFIP1 NKX2-1 ALG8 NOTCH2
OLFM1 ARL6IP1 AGT CX3CR1 GNLY OIP5 LRP8 ESR1 SPTLC1 MAT2B SFTPA2 PLAAT4 LTA4H PSIP1 KRCC1 SLC5A6 ZBTB35 PNISR S100A4 DPY19L1 KIAA0753 MAN2A1 NCAPD3 UBB KYAT1
DDX21 VPS28 VAMP1 NDUFB6 RMI1 CEP43 TFPI PLOD2 SLC47A1 ADI1 PIR CYP2B6 NTRK2 INSIG1 NRGN THEM6 SLC25A24 SLC16A1 C4BPA CTNNB1 CD302 MPPED2 IGSF1 CD8A CAAP1
KRT18 NEK2 FUBP1 GAL CDH1 DLGAP5 MYLIP RBM26 ZDHHC6 TRAPPC3 GNG10 EML4 MBIP SFTPB SH3YL1 MXI1 ENPP1 SPRR3 SUB1 SERPINI1 DHFR AUH ALDH5A1 PARM1 TACC1
CEP55 SCD GBP1 NELL2 PURA RPA3 CANX BST2 CITED1 VAV3 PLA2G2D FKTN TSFM PRMT2 HOXA11 LIPG KLRK1 CST3 BHMT HNRNPK SCD5 IDH1 PDE8B SLC35A5 ZBTB18
DEPDC1 HNRNPH1 RAD21 CGA RAB29 LYN AVL9 GZMA GCLC CHI3L1 PRC1 YTHDC2 RAB25 ANOS1 DENND2D IL2RG PIGB FAM120A PKN2 NPR3 GCLM MAP3K5 ETNPPL RPS4Y1 SLC17A9
ANKS1B METAP1 RASL10A CASP8 S100A10 SALL1 PSMA2 WIPF2 CAMK2B LARS1 TMEM87A BMP4 HNRNPA2B1 XK PCDH17 ENTPD3 TMEM38B TFDP1 CENPE GZMK RAP1GAP VSNL1 PTTG3P SCRG1 OAZ1
DHTKD1 ZHX2 SIAH2 KLRG1 SLC1A3 APOH TBL1XR1 NMRK1 HGH1 FBXW2 MAPK13 SERPINA1 MOXD1 ASF1A LDB2 PCF11 TRMT2B MSX1 DIO1 FANCL LAIR2 RPS17 SET TLR4 FAM3C
YES1 RASIP1 CD5 CTSB ANXA10 TMBIM6 MOCS2 NEK4 ASPM ELP1 UBE2V2 MSL2 GMCL1 CLDND1 CD46 PLPP2 DDAH1 CASP2 LECT2 ENOSF1 RDH11 FKBP11 HSDL2 DLX5 ANP32E

Set: PDCD6
programmed cell death 6. This gene encodes a calcium-binding protein belonging to the penta-EF-hand protein family. Calcium binding is important for homodimerization and for conformational changes required for binding to other protein partners. This gene product participates in T cell receptor-, Fas-, and glucocorticoid-induced programmed cell death. In mice deficient for this gene product, however, apoptosis was not blocked suggesting this gene product is functionally redundant. Alternatively spliced transcript variants encoding multiple isoforms have been observed for this gene, and a pseudogene of this gene is also located on the short arm of chromosome 5. [provided by RefSeq, May 2012] (NCBI Entrez Gene Database, 10016)
Link: https://ncbi.nlm.nih.gov/gene/10016
